Gene set: RBM47 H358 knockdown GSE75491
Species: Homo sapiens
Database: Enrichr library RNA-Seq Disease Gene and Drug Signatures from GEO
Study: GSE75491
Set type: genes differentially expressed between conditions of a GEO RNA-seq study
Resource: http://www.ncbi.nlm.nih.gov/geo/

Up-regulated or higher (498):
ABI2 ABLIM1 AC090094 ACIN1 ACTN4 ADAM15 ADAR ADGRA3 ADNP AFAP1 AGO2 AKAP13 ANKRD17 ANP32B ANP32E ANXA1 ANXA2 AP000769 AP2B1 APLP2 APMAP AREG ARF3 ARHGAP29 ARHGEF12
ASH1L ATP1A1 ATP5F1B ATRN ATRX B2M B4GALT5 BAZ1B BAZ2A BCAM BCL9L BIRC6 BLTP2 BNIP2 BOD1L1 BPTF BTF3 C3 CALM2 CALR CALU CAPN2 CAPRIN1 CAST CBX5
CCNI CCNL2 CCT4 CCT7 CD109 CDCP1 CDH11 CDH3 CEMIP2 CENPF CFH CFI CHD2 CHD4 CHD8 CHPF CLDN4 CLNS1A CLSTN1 CNBP CNOT1 COL18A1 COLGALT1 CPE CPHL1P
CPNE3 CRABP2 CRIM1 CSDE1 CTDSP2 CTNND1 CTSL CYP1B1 DDB1 DDOST DDX17 DDX39B DDX3X DDX5 DDX6 DDX60 DEK DFFA DHRS2 DHX15 DIAPH1 DSP DST DYNC1H1 DYNC1LI2
ECE1 EEF1B2 EEF1G EEF2 EFEMP1 EHBP1L1 EIF2AK2 EIF2AK4 EIF2S3 EIF3E EIF3H EIF3L EIF4A1 EIF4A2 EIF4B EIF4G1 ELK4 EMC1 EMP1 ENO1 ERBB2 ESYT2 ETS1 EVPL F11R
F3 FASN FAT4 FLII FLNB FMR1 FUS FXR1 GANAB GAPDH GBP2 GBP5 GLG1 GLUL GNAS GOLGA4 GPD2 GPR107 H3-3B HADHA HDGF HDLBP HERC1 HERC5 HLA-A
HLA-B HLA-C HMGA1 HNRNPA1 HNRNPA2B1 HNRNPA3 HNRNPC HNRNPD HNRNPH1 HNRNPK HNRNPL HNRNPR HNRNPU HP1BP3 HSP90AA1 HSP90AB1 HSPG2 HTT HUWE1 ID1 IDS IFI16 IFI44 IFI44L IFI6
IFITM1 IFITM3 IL13RA1 IL6ST IL7R ILF3 IMPDH2 IQGAP1 ITGA3 ITGB1 ITPRIPL2 KHDRBS1 KMT2A KMT2D KPNB1 KTN1 LAMB1 LAMC1 LAPTM4B LDHA LENG8 LGALS3BP LIFR LIMA1 LNPEP
LRBA LRP10 LRPPRC LRRK1 LSR LUC7L3 LY6E MACF1 MAP4K4 MARCKSL1 MATR3 MBOAT2 MBTPS1 MCL1 MDN1 MED28 MLLT6 MLXIP MORF4L2 MPRIP MPZL2 MRC2 MSN MT-ATP6 MT-CO2
MT-CO3 MT-CYB MT-ND1 MT-ND2 MT-ND4 MT-ND4L MT-ND5 MTRNR2L1 MTRNR2L12 MTRNR2L8 MUC16 MYCBP2 MYH9 MYO18A NABP1 NACA NAP1L1 NF1 NFAT5 NIPBL NONO NOP53 NOTCH2 NPC2 NPM1
NRDC NRP2 NSD1 NT5E NUCKS1 NUCLEOLIN NUDT21 NUDT3 NUFIP2 NUMA1 OGFRL1 OGT OSMR OTUD4 PABPC1 PAM PARP14 PCBP2 PCGF3 PDE4DIP PDS5A PEAK1 PEG10 PGM2L1 PIP5K1A
PKM PKP4 PLAT PLD3 PLEC PNN PPIA PPP1CB PPT1 PRKCSH PRKDC PROM2 PRPF8 PRRC2A PRRC2B PRRC2C PSME1 PTK7 PTMA PTPN14 PTPRF PTPRJ PTPRS PTPRU PVR
PYGL QSOX1 RAB31 RACK1 RAD21 RARG RASA1 RBFOX2 RBMS2 RHOBTB3 RIF1 RNF213 RPAP2 RPL10 RPL10A RPL11 RPL12 RPL13 RPL13A RPL14 RPL15 RPL17 RPL18 RPL18A RPL19
RPL21 RPL22 RPL23 RPL23A RPL23AP42 RPL24 RPL26 RPL27 RPL27A RPL28 RPL29 RPL3 RPL30 RPL31 RPL32 RPL34 RPL35 RPL35A RPL36A RPL37 RPL37A RPL38 RPL39 RPL4 RPL41
RPL5 RPL6 RPL7 RPL7A RPL8 RPL9 RPL9P8 RPLP0 RPLP1 RPLP2 RPS10 RPS11 RPS12 RPS13 RPS14 RPS15A RPS16 RPS17 RPS18 RPS19 RPS2 RPS20 RPS23 RPS24 RPS25
RPS27 RPS27A RPS29 RPS3 RPS3A RPS4X RPS4Y1 RPS5 RPS6 RPS7 RPS8 RPSA RSAD2 RSF1 SAMD9 SCRN1 SEC14L1 SEC31A SEMA4B SEMA4C SERBP1 SERTAD2 SET SETD5 SF3B1
SF3B2 SF3B3 SFPQ SHC1 SIPA1 SLC25A37 SLC25A6 SLC39A10 SLC44A1 SLC9A7 SLFN5 SMAD3 SMARCA1 SMARCA5 SMARCC1 SMG1 SNRNP200 SNX1 SON SORT1 SPEN SPINT2 SPP1 SRRM2 SRSF11
SRSF5 SSRP1 ST14 STAT1 STS SUMO2 SUN1 SUN2 SUPT16H SYNE2 TACSTD2 TANC2 TAPBP TARDBP TBC1D1 TBL1XR1 TFDP2 TGFBI TGM2 THBS1 TIMP2 TINAGL1 TKT TM4SF1 TMEM123
TMEM245 TNC TNPO1 TNS3 TOP2A TP53BP1 TPM3 TPR TPT1 TRAFD1 TRIO TRIP12 TSC22D1 TTC3 TUBA1B TUBB TXNDC5 TXNIP UACA UBAP2L UBB UBC UBR4 UBR5 UHMK1
USP34 USP9X UTRN VASN VMP1 WASF2 WDR26 XPO1 XRCC5 XRCC6 XRN2 YBX1 YBX3 YWHAE YWHAQ YWHAZ ZC3H11A ZC3HAV1 ZNF207 ZNF395 ZNF638 ZNF704 ZNFX1

Down-regulated or lower (497):
MUC5AC, SURF4, CFB, GOLM1, MYOF, RAB5A, MRPS35, CHM, ESRP1, GALNT3, ABHD2, NIPSNAP2, JAG1, TCIM, ABCA1, ARFIP1, WDR45B, NARS1, NUDT4, TNFRSF21, EEIG1, MMP13, CTSC, GAREM1, DDIT4,
CP, IGFBP3, RAC1, TMEM33, ZFP36L1, DNAJC10, CAB39, HACD3, SCP2, RMDN3, LYPLA1, MAP1LC3B, TPM4, PLS1, ADGRG1, B3GNT5, RAB7A, GPT2, XDH, CBS, S100P, NADK, TNFSF15, STT3B, VSTM2L,
PANK3, UGDH, SYK, TGOLN2, GHITM, SEL1L, DUSP4, TRIM16, BCAT1, RP11-295K3, LAMA3, LGALS3, PIEZO1, ZFAND3, ADAM28, STK39, CTBP2, EIF5, SERP1, CAMK2D, PRSS23, TMED2, ODR4, PCDHA10, GULP1,
MGAT4B, DNAJB11, MAK16, ASNS, MYC, TMEM230, ADM2, SAT1, FTL, SLC6A6, CMTM6, TSPAN1, TYMP, PCK2, RDH11, FTH1, SLITRK6, ALCAM, IGF2R, SEMA3B, ITGB2, TMEM184C, CDH1, MIA2, PDIA6,
RAB2A, RPS6KB1, CH507-42P11, RBM47, MKNK2, TES, PRDX3, AC010970, IDH1, CRELD2, MARS1, STX3, BBC3, EPHA2, MAGED2, HID1, APOL6, EPRS1, PYGB, FNBP1L, SSR3, BMP3, SLC38A1, CBX4, SSR1,
GPAA1, SLC35A2, BCL2L1, TOP1, STEAP2, LOC102724560, SKAP2, ARMCX3, SC5D, SNTB1, MARCKS, SPTSSA, AHNAK2, LCORL, CCNG2, MT1X, CREB3L2, OSGIN2, HSPA13, TMSB10, ATP8B1, P4HA1, SLC9D1, XBP1, PDIA4,
FAM3C, TNFAIP2, PPP1R15A, KLF6, DDIT3, HPGD, USP14, TCEA1, MAL2, RND3, SLC30A7, ARPC5, S100A2, CYP24A1, MGLL, CD55, TARS1, KRT19, LCN2, SDC4, CDC50A, CXCL1, P4HB, SLC39A7, COBLL1,
EHF, RNF144B, PLCB1, ARL6IP5, MYO5C, SARS1, AHR, WASL, CHMP5, CCL20, CAT, GTPBP2, SYT1, SRXN1, TCP11L2, CYB561, DERL2, HDAC9, ZFAND6, TFRC, EIF1AX, LMBRD2, MAGEA3, TMEM106B, MT-ATP8,
SLC38A2, FLNA, ANK2, G6PD, DCBLD2, GALNT7, PRDX5, UBXN4, LRATD2, TMEM59, OSTC, EIF2S2, SDF2L1, SPTBN1, SEC23B, SEMA3C, HK2, BZW1, CPD, CCN3, SHB, MANF, CLCN3, VEZT, SLC2A1,
SH3BP2, WDR1, MGST1, MET, SPINT1, ASS1, TMPRSS4, BKGD, APP, TM9SF3, FEM1C, CDKN2B, XPOT, UGGT1, VNN2, HIF1A, DHRS7, RAB27B, TRIM31, ATP1B1, SLC31A1, FCGBP, GDF15, ADSS2, INHBB,
PLXNB2, WARS1, UBL3, GPD1L, CMPK1, PRDX2, NEU1, SARAF, NAV2, CPEB2, USP53, TMBIM6, FUCA1, AGRN, CTSS, DNAJC3, HSPA9, PARM1, CDC42SE2, TM9SF2, RNF145, LY6D, PERP, ACTB, NAMPT,
PORCN, RAB11FIP1, FTSJ1, GSR, GARS1, ANXA4, EZR, AMIGO2, FBXO32, KATNBL1, GOLM2, NHERF2, PDLIM5, VEGFA, CERS6, PGRMC1, DERL1, HM13, UGP2, TXNRD1, CLINT1, GPCPD1, TAX1BP1, HSPA8, HSP90B1,
AHCYL1, HEXB, PLEKHB2, P2RX4, SPCS2, SRD5A3, SNX27, CAV2, PSAP, CAPZA2, PDP1, TFPI, ZNF468, CCDC47, YWHAG, AGR2, UBE2K, SEC61A1, ALG2, EDEM1, ACSL4, MAP1B, ZC3H12C, PYCR1, IRAK2,
GBP3, NDRG1, MUC5B, SLC1A5, CTSD, RDH10, SMIM14, SETD7, TOM1L1, SDR16C5, RIOK3, TRAM1, LURAP1L, SEC16A, EPB41L4B, TMED5, CSTB, DNAJB9, ANXA3, SLC39A14, PLK2, AP3D1, ADAM9, SCD, TMED7,
FAM3C2P, SLC7A1, VAV2, SLC50A1, NUS1, CCND1, OSBP, TTC9, SPRY3, TMSB4X, PACSIN2, CXCL8, VPS4B, HOOK1, CHAC1, TRIB3, RHOQ, SETD3, DDAH1, CGNL1, SLC7A11, MAN2B2, SLC33A1, GCLC, FOXA1,
LAMA5, PTK2B, TMEM45B, CANX, CDC50B, KRT8, CLDN1, CXCL3, CAMK2N1, XIAP, MAPK9, AHCYL2, PHLDA1, GFPT1, MYH14, PSAT1, SLC39A11, SERINC1, NQO1, PTTG1IP, TRIM2, SUCLG2, DUSP5, SESN2, PTGS2,
ADGRF1, SPIRE1, CD164, ERLIN2, CX3CL1, NET1, MYO1B, UFM1, TMEM50B, BACH1, SQSTM1, RASEF, TPD52, STT3A, CXCL2, ACTG1, JAK1, TMEM167A, ERO1A, LMO7, IFNGR1, KRT7, LAMB3, NFE2L1, LYN,
SLC3A2, LAMC2, CCPG1, SLC35F5, MMP7, LFNG, STC2, ERN1, MAEL, S100A6, TC2N, CTH, EDF1, CD2AP, DSG2, KRT18, TWF1, FN1, ERLEC1, JMY, NDUFA5, SEPHS2, LRRC8A, HSPH1, SEMA3A,
TMOD3, TMEM41B, PLSCR1, PAFAH2, UBD, CISD2, RTN4, HYOU1, ZDHHC7, DUSP6, TAF13, IFNGR2, LONP1, SGK1, PPP2R2A, IBTK, IREB2, ASAH1, SELENOS, SOX4, MAGT1, TRAK1, LCP1, SGMS1, NFKBIA,
SLC12A2, TMEM87A, RESF1, SYVN1, CORO2A, ATL3, CD24, SDCBP, RNF187, MT-CO1, SLC7A5, SH3BGRL2, CDKN1A, DRC10, PTP4A1, HERPUD1, EIF2AK3, ULBP1, CEBPG, MT-ND3, IARS1, PMEPA1
